# CPC013 HT29 6H-BRD-K61175124-10.0

Organism: Homo sapiens
Source: Enrichr library LINCS L1000 Chem Pert
Set type: genes differentially expressed after treatment with a drug or compound
Resource: https://clue.io/

Up-regulated or higher (13):
ABL1, ADH5, ATXN7L1, CACYBP, CBFA2T2, CDC14A, CR2, DCAF11, DNAJC6, MNAT1, NOTCH1, PTGDR, TRIM13

Down-regulated or lower (4):
AGL, CCL5, EHMT1, MTCL1
